Gene set: CPC006 MCF7 24H-vorinostat-10.0
Species: Homo sapiens
Database: Enrichr library LINCS L1000 Chem Pert
Set type: genes differentially expressed after treatment with a drug or compound
Resource: https://clue.io/

Up-regulated or higher (260):
ABAT ABCC3 ABCC6 ABCF3 ACAA2 ACADL ACAT2 ACLY ACOT9 ACOX3 ADAM17 ADAM22 ADAM23 ADARB1 ADCYAP1 ADIPOR1 ADSL AKAP9 AKIRIN2-AS1 AKR1C3 AKR7A2 ALAS1 ALDH7A1 ANGPT2 ANGPTL2
ANK2 ANKRA2 ANXA2P1 ANXA2P2 ANXA9 AOX1 APBB2 APIP APLNR APOE APOOL ARHGAP11A ARHGAP12 ARL4C ATP6V0A1 ATP6V0A2 ATRX AURKA AVP BAIAP3 BAP1 BASP1 BCL7C BEST2 BHMT2
BIN3-IT1 BIRC2 BNIP3 BRMS1 BTN2A2 C10orf95 C21orf91 C2CD2L C2CD3 CACNA1D CACNA1F CALU CAMK2B CAPN1 CAPN11 CBX1 CCDC144A CCDC86 CCHCR1 CCKBR CCNA1 CCNA2 CCND2 CD300A CD3E
CD58 CD59 CDK13 CDKN2A CEP68 CEP85 CFH CHERP CHIT1 CHRD CLU CNPPD1 CNTNAP2 COL18A1 COPS7B COPS8 CPB2 CPNE6 CREG1 CRH CRISP1 CRYGA CRYGB CRYGC CS
CTNNA1 CTSS CXCR6 CYP39A1 DCTD DDX52 DDX56 DECR2 DGCR8 DHRS12 DICER1 DKK3 DLG3 DLGAP1 DMTN DNAJC28 DPM2 DPT DR1 DSG2 DST DTL DUSP22 DYRK2 EDA
EDEM3 EID1 ELAVL4 ELK1 ELP4 EMC8 EN2 ENSA EPHA3 ETV2 EXOG FAM182B FBXL14 FBXO24 FEZ2 FOXO4 FRS2 FSHB FYN GALK2 GALR2 GEMIN4 GK GNAI3 GOLGA1
GRK6 GRM1 GRN GSTM1 GTF2E2 GTF2H3 H2AX HAB1 HFE HIC2 HLA-F-AS1 HMGXB4 HOMER2 HS2ST1 HSPA13 HSPA4 HSPH1 IDUA IFT122 IGF1R IGF2R IGFALS IGHM IL17RC IL1R1
IL25 IRS1 ITGA2 ITGB4 JAG2 KAT2B KAT8 KCNF1 KCNK10 KCNK7 KCTD14 KDM4B KIR3DL1 KLK13 KRAS LAMA1 LEPR LHCGR LIG3 LIMCH1 LST1 MACROH2A1 MDH1 MEAK7 MIA2
MXI1 NABP2 NCK1 NEU2 NOP14-AS1 NOTCH1 NPHS1 NR2F6 NRG1 NRXN2 NUP188 OGFRL1 P2RX5 PACSIN3 PAGR1 PCK2 PIN1P1 PKP3 PLPBP PLS1 PLXNA1 PMEPA1 PNP PPP1R3D PPP2R3B
PPP3CA PPP6R1 PROM1 PTGES PTK2B PTPN12 PTPN21 PTPRC PTPRF RAB3GAP2 RANBP3 RASA1 RELB RIPOR1 RMC1 SDHAF3 SLC17A7 SMC1A SNHG20 SNX6 SPP1 SRCAP SYNGR3 TAF7L TAF9B
TEAD3 THAP12 TMEM156 VCAM1 VWA7 YBX1 ZNF492 ZNF813 ZNF816 ZNF862

Down-regulated or lower (304):
FASLG, ARID4B, CAP2, HR44, NPAS2, CDC14A, CASP10, ATP2B3, EPS8L3, CSNK2A1, MNAT1, C2CD2, DUSP4, KNG1, HLTF, GPM6A, HS3ST3A1, GABRP, CYP1A1, CABIN1, APOBEC3G, BAD, TUBB6, UTP25, BIN1,
SATB1, ADSL, IKBKE, NRP1, GMIP, EIF2AK1, CCHCR1, NENF, CDH3, ARHGEF40, RAB3GAP1, CSNK1G1, MYL9, DOCK6, NIPSNAP1, ACTR5, POP4, IFNA2, TNFRSF11B, DNAAF2, DNAJA2, HILPDA, ARHGEF12, DBN1, CEP135,
CCT8L2, PSME2, USP7, NOSIP, SPTAN1, APPBP2, DIAPH1, ATP6V1A, IL1B, CLCA1, PRDX6, BSPRY, CTRL, ARL2BP, EBP, ARAP2, DVL2, ADCY1, ACO2, COPS2, AKAP13, FBLN2, NR3C1, HEATR1, ANKHD1,
ACTB, APAF1, DMP1, ADGRB1, CSPG5, GCNT1, ALX3, DUSP3, BAZ2A, TRAPPC6A, BCL6, NVL, STAT5B, ZNF395, BMP5, RPN1, ANXA5, P2RY13, HIF1AN, CDKL5, CAPZB, GJB3, FBXO11, ARSB, ATP2A3,
DIMT1, AMD1, ATP6V1D, TCERG1, ASMT, DUSP10, BLCAP, IL6, GLOD4, AP1M2, CEP57, DAXX, EFCAB14, IFNA10, CAMK2B, ADK, BMP4, CROCC, DDX18, FRAT2, AARSD1, CD47, CDV3, CCL5, ANKLE2,
UBE2L6, GPR25, AFF1, AAGAB, ATXN7L1, ARMC8, CREBBP, BAG3, DPP6, CLTB, CHD3, FZD1, ANKRD27, DTNA, ASPN, ASB1, FERMT2, GATA3, HUNK, BLK, PCM1, DNAJB5, CCDC93, IGFLR1, DDX43,
BMP7, ADAM5, EED, CTTN, CD244, FGF18, CD44, TENT5A, FBRS, AP3S2, AMH, SMNDC1, PUM2, PLOD3, CD3G, CADM4, GRM4, CD74, B3GALT1, DNAH17, DCAF7, BTN3A1, RFX5, CYLD, CES3,
DGKA, DHTKD1, CDHR5, TIMM17B, CD207, FRZB, CR2, OXCT1, COL4A3, ARL6IP4, CBX3, CLEC4M, COL5A1, GPR161, HCG4, FGFR2, DKK3, GABRA5, UBE3C, TOP2A, AASDHPPT, ACSBG1, DR1, ELMO1, GTF2A2,
ANKRD36BP2, DIPK2B, HLA-DMA, ARRB2, GAPDH, CIRBP, USP14, AGER, DCAF8, APBB2, CAPN2, DDR1, LPGAT1, GNPAT, NREP, SLF2, GHITM, CALHM2, BRD4, FAM13A, EDA, GUCA2B, SLC25A46, NCK2, AARS1,
ARHGAP25, GOSR1, ACTR2, CLIC3, CACNG2, NRAS, ADCY2, FKBP1A, NUSAP1, NPRL3, ATP2C1, DSP, EML3, ARHGAP44, GUCY1A2, ARHGAP35, CXCL2, HROB, ASAH1, NUDT21, ADGRE3, AGK, EPB41L1, INF2, FPGT,
BBIP1, CHAT, LINC01565, PLK1, GORASP2, ADD3, IL1A, HLF, ASGR1, SNRPD3, EIF1, ATP8B4, FUBP1, ELK4, MOG, SYNE2, HAUS5, EIF4G1, CCZ1, CHD7, GGCX, DTX3, DDOST, ATP5MG, BAHD1,
CD84, TMCO1, ZC2HC1C, GPATCH3, POLD4, APC2, CGA, AIP, DEGS1, VAV3, CDH18, GFI1B, ATP9A, CASK, CBS, DGCR6L, JPT2, NR0B2, MYO1F, ACTN4, CCNT2, CXCR1, DUX1, SHB, COA1,
TAF6, DNAJC4, DSCC1, BBS10
